Gene list: LJP008 HEPG2 24H-GSK-1059615-3.33
Species: Homo sapiens
Database: Enrichr library LINCS L1000 Chem Pert
Set type: genes differentially expressed after treatment with a drug or compound
Resource: https://clue.io/

Up-regulated or higher (60):
- ACVR1 (activin A receptor type 1)
- AKR1C3 (aldo-keto reductase family 1 member C3)
- ARG2 (arginase 2)
- ASAP2 (ArfGAP with SH3 domain, ankyrin repeat and PH domain 2)
- ASPN (asporin)
- ATP9A (ATPase phospholipid transporting 9A)
- BEX1 (brain expressed X-linked 1)
- CCL2 (C-C motif chemokine ligand 2)
- CCN2 (cellular communication network factor 2)
- CCNG2 (cyclin G2)
- CDK14 (cyclin dependent kinase 14)
- COL11A1 (collagen type XI alpha 1 chain)
- COLEC12 (collectin subfamily member 12)
- CPD (carboxypeptidase D)
- CTDSPL (CTD small phosphatase like)
- DEPP1 (DEPP autophagy regulator 1)
- DST (dystonin)
- ERBB2 (erb-b2 receptor tyrosine kinase 2)
- ERBB3 (erb-b2 receptor tyrosine kinase 3)
- FOXO4 (forkhead box O4)
- GPC3 (glypican 3)
- H1-0 (H1.0 linker histone)
- HSD17B11 (hydroxysteroid 17-beta dehydrogenase 11)
- IFI16 (interferon gamma inducible protein 16)
- IRS1 (insulin receptor substrate 1)
- LGALS8 (galectin 8)
- MFAP2 (microfibril associated protein 2)
- MGAT4B (alpha-1,3-mannosyl-glycoprotein 4-beta-N-acetylglucosaminyltransferase B)
- MMP11 (matrix metallopeptidase 11)
- MXRA5 (matrix remodeling associated 5)
- MYH10 (myosin heavy chain 10)
- MYLK (myosin light chain kinase)
- NIPSNAP1 (nipsnap homolog 1)
- NT5E (5'-nucleotidase ecto)
- PCMTD2 (protein-L-isoaspartate (D-aspartate) O-methyltransferase domain containing 2)
- PDCD4 (programmed cell death 4)
- PDGFC (platelet derived growth factor C)
- PDGFRL (platelet derived growth factor receptor like)
- PDLIM5 (PDZ and LIM domain 5)
- PSPH (phosphoserine phosphatase)
- PTGS1 (prostaglandin-endoperoxide synthase 1)
- SEMA3C (semaphorin 3C)
- SFRP1 (secreted frizzled related protein 1)
- SFRP4 (secreted frizzled related protein 4)
- SHC1 (SHC adaptor protein 1)
- SLC39A6 (solute carrier family 39 member 6)
- SNHG32 (small nucleolar RNA host gene 32)
- SPOCK1 (SPARC (osteonectin), cwcv and kazal like domains proteoglycan 1)
- SRC (SRC proto-oncogene, non-receptor tyrosine kinase)
- SRPX (sushi repeat containing protein X-linked)
- STK39 (serine/threonine kinase 39)
- TBC1D9 (TBC1 domain family member 9)
- TFAP2A (transcription factor AP-2 alpha)
- THBS1 (thrombospondin 1)
- THBS2 (thrombospondin 2)
- TMT1A (thiol methyltransferase 1A)
- TNFSF4 (TNF superfamily member 4)
- TPP1 (tripeptidyl peptidase 1)
- TXNIP (thioredoxin interacting protein)
- ZNF91 (zinc finger protein 91)

Down-regulated or lower (72):
- TUBA4A (tubulin alpha 4a)
- SELENBP1 (selenium binding protein 1)
- PGAM1 (phosphoglycerate mutase 1)
- HSPB8 (heat shock protein family B (small) member 8)
- KRT19 (keratin 19)
- POLR2I (RNA polymerase II subunit I)
- CALM1 (calmodulin 1)
- GPI (glucose-6-phosphate isomerase)
- MSMO1 (methylsterol monooxygenase 1)
- HBB (hemoglobin subunit beta)
- DDX3Y (DEAD-box helicase 3 Y-linked)
- EFEMP1 (EGF-like fibulin extracellular matrix protein 1)
- KRT10 (keratin 10)
- EBP (EBP cholestenol delta-isomerase)
- TPSAB1 (tryptase alpha/beta 1)
- FABP5 (fatty acid binding protein 5)
- TPSB2 (tryptase beta 2)
- UCHL1 (ubiquitin C-terminal hydrolase L1)
- CDC42 (cell division cycle 42)
- ISL1 (ISL LIM homeobox 1)
- FKBP11 (FKBP prolyl isomerase 11)
- CSTA (cystatin A)
- CHI3L1 (chitinase 3 like 1)
- EIF1AY (eukaryotic translation initiation factor 1A Y-linked)
- CA2 (carbonic anhydrase 2)
- GGH (gamma-glutamyl hydrolase)
- NR1H2 (nuclear receptor subfamily 1 group H member 2)
- POLE2 (DNA polymerase epsilon 2, accessory subunit)
- TUBB2A (tubulin beta 2A class IIa)
- ODC1 (ornithine decarboxylase 1)
- DMTF1 (cyclin D binding myb like transcription factor 1)
- LTF (lactotransferrin)
- PENK (proenkephalin)
- HOPX (HOP homeobox)
- HPGD (15-hydroxyprostaglandin dehydrogenase)
- FGF13 (fibroblast growth factor 13)
- ID3 (inhibitor of DNA binding 3)
- FABP7 (fatty acid binding protein 7)
- KLK11 (kallikrein related peptidase 11)
- PAICS (phosphoribosylaminoimidazole carboxylase and phosphoribosylaminoimidazolesuccinocarboxamide synthase)
- LAMP3 (lysosome associated membrane protein 3)
- COX6B1 (cytochrome c oxidase subunit 6B1)
- CCNA2 (cyclin A2)
- BCLAF1 (BCL2 associated transcription factor 1)
- PRPS1 (phosphoribosyl pyrophosphate synthetase 1)
- SPP1 (secreted phosphoprotein 1)
- HMGCS1 (3-hydroxy-3-methylglutaryl-CoA synthase 1)
- UQCRFS1 (ubiquinol-cytochrome c reductase, Rieske iron-sulfur polypeptide 1)
- PNP (purine nucleoside phosphorylase)
- NEBL (nebulette)
- RFC3 (replication factor C subunit 3)
- NETO2 (neuropilin and tolloid like 2)
- TFRC (transferrin receptor)
- IL13RA2 (interleukin 13 receptor subunit alpha 2)
- CCND2 (cyclin D2)
- EZR (ezrin)
- CLC (Charcot-Leyden crystal galectin)
- TGFBI (transforming growth factor beta induced)
- KDM5D (lysine demethylase 5D)
- NKX3-1 (NK3 homeobox 1)
- CPA3 (carboxypeptidase A3)
- KCNE4 (potassium voltage-gated channel subfamily E regulatory subunit 4)
- CA12 (carbonic anhydrase 12)
- HCAR3 (hydroxycarboxylic acid receptor 3)
- URI1 (URI1 prefoldin like chaperone)
- IGHM (immunoglobulin heavy constant mu)
- G3BP1 (G3BP stress granule assembly factor 1)
- PKIA (cAMP-dependent protein kinase inhibitor alpha)
- ALOX5 (arachidonate 5-lipoxygenase)
- SEPHS1 (selenophosphate synthetase 1)
- PXMP2 (peroxisomal membrane protein 2)
- PHB1 (prohibitin 1)
